Organism: Mus musculus
Source: Enrichr library RNAseq Automatic GEO Signatures Mouse
Set type: genes differentially expressed between conditions of a GEO RNA-seq study

Up-regulated or higher (248):
C4b, Zfp275, Caln1, Arpc1b, Ppwd1, Clec4f, Gm45234, Atp1b1, Jun, Zeb1, Cib3, Ppl, Hspa1b, Gm13301, Ednra, Pira2, Cyp21a1, Tgfa, Odf2, Cry1, Fam13b, Pygb, Rasip1, Sort1, Tbpl1,
Gm12033, Gm20458, Capn10, Gm8893, Col1a1, Gm10600, Pkd2, Enho, Gsn, Gm12070, Gm14117, Per1, Ttyh1, Prg4, Slc43a2, Fras1, C2, Lpl, Upp2, Adarb1, Pwwp2a, Plec, Sox9, Baz1b, Ncor2,
Cystm1, Xaf1, Ldb1, Fmn1, GM21897, Pwp2, Emp2, Rps15a-ps7, Tmem94, Plxna2, Prss8, Galnt2, Itga3, Klf13, Dclk3, Mbd6, Afmid, Hmgcr, Ccl9, Tob2, Scarf1, Inpp5d, Dop1b, Usp2, Tob1,
Unkl, Gm21974, Tpst2, Lrrfip1, Fyb1, Gm2810, Abca6, Tmem87b, Il1b, Msrb3, Per3, Cpne2, Fgfr1, Taf2, Pom121, Cdh1, Asns, Enpp2, Gcc1, Lrtm2, Hs3st3a1, Arhgap19, Pdgfrb, Rasa3, Ces2a,
Chp2, Gm10240, Hcls1, Naglu, Ythdc1, Marveld3, Brd2, Rps13-ps1, Poglut2, Man2a2, Pofut4, Kbtbd7, Acsl4, Apom, Axl, Zbtb47, Plac9, Cyp2a22, Cobl, Csad, Chrna4, Epop, Gm8116, Lrp3, C130050O18Rik,
Gtpbp4, Serpina1e, Acacb, Slc13a5, Midn, Pbxip1, Gapdhrt, Igsf8, Enpp6, Serpina11, Paxip1, Mical2, Insc, Sipa1l2, Gm13370, Ppard, Scara5, Ptges3-ps, Wnk4, Acss2, Adamtsl2, Gm5859, Akr1b1, Setd7, Vopp1,
Ccdc117, Upf2, Pcsk9, Ctss, Scd3, Kctd12, Snx8, Fabp5, Dlgap1, Ada, Kpna2rt, Mapk6, Fcna, Sack1f, Lyst, Slc44a1, Trmt10c, Npc2, Matcap1, Fastkd1, Ugt2b38, Arhgap10, Frmd6, Kcp, Gm19680,
Peak1, Shf, Sipa1, Skil, Sardh, Thbs3, Top1, Ylpm1, Timp2, Hspg2, Fzd7, Myo7a, Srebf1, Ppat, Plce1, Col25a1, Pacs1, Svil, Wtip, Slc1a5, Klf3, Ankrd52, GM10040, Eva1c, Myo10,
Zfp790, Atp8b1, Fosl2, Kank2, Lamc3, Ptgfrn, Gusb, Smoc2, Kmt2d, Zdhhc14, Chadl, Synj1, Usp36, Slc13a2, Cx3cl1, Dennd11, Flvcr1, Septin5, Plxnb1, Tat, Mmp14, Adrb3, Il13ra1, Pmvk, Tmem254,
Fbxo3, Mapre2, Mup20, Abca5, Tns1, Dsg1c, Camk1d, Fam20b, Sik1, Adam11, Slc3a1, Selenbp2, Gm9726, Acp3, Spen, Ces1d, Fam43a, Gm28036, Fgl1, 5031439G07Rik, Shank3, Kifc3, Vsig4

Down-regulated or lower (250):
Actb, Tmco1, Fahd1, Mrps7, Zbtb37, Arl15, Zfand6, Snx21, Rgs20, Nme6, Saa2, Camk2b, Ubxn4, Cd59a, Commd7, Miga1, Rmdn3, Gdf15, Arln, Antkmt, Cilk1, Pum1, Tmem86b, Mcm10, Slc25a21,
Ipo11, Hmcn2, Ing4, Bcap31, Arfgap1, Rexo2, Zmat2, Sec23b, C1rl, Gm5559, Mrtfb, Tmem33, Dhx58, Fbxl20, Tom1l2, Snrpa, Sirt5, Rec8, Rala, Zfp993, Hmgcs2, Tex264, Pctp, Ube2e2, Ntm,
Gorasp2, S100a10, Lect2, Pdia4, Me3, Endov, Atad5, Hao2, Ero1b, Ndufaf2, Dhx40, Uqcc3, Rab5a, Selenok, Exoc7, Sec22b, Tada2a, Hectd2, Hsd17b6, Ggact, Sec11a, Gm13328, Trim12a, Pex2, Mrps16,
Ifit3, Ifit1, Lsm1, Irf9, Fbxw17, Depp1, Pfdn2, Agmat, Cyp26b1, Mettl27, Nbn, Mgll, Notum, Mettl23, Wdr74, Gm28438, Slc25a47, Zfp969, Lmna, Nbas, Igflr1, Rfx4, Esrrg, Dhdds, Gm10108,
Tmem69, Gm43302, Kpna2, Dyrk1b, Acat3, Tmem80, Ube2r2, Cyp2c68, Ccdc107, Lhpp, Cd36, Manf, Pkhd1, Casp8, Hipk2, Cyp2a5, Chd9, Cda, Apol9a, Zfp938, Spg7, Hsbp1, Nsfl1c, Eloc, Irf7,
Psmg4, Fancg, Nr1d1, Slc39a7, Cyp2c67, Cebpe, Hba-a1, Gramd1c, Polr2i, Vapb, Comt, Apobec3, Tmem258, Chrna2, Kif24, Isg15, C1qtnf2, Ppp1r3g, GM20388, Ssc4d, Ppp1r9a, Adm, Wars1, Cxcl10, Cyp2j9,
Clpb, Marchf2, Gm4841, Crybg2, Nr1d2, Ccdc90b, Cog4, Skp1, Dbndd2, Rab1a, Pebp1, Cox18, Zzef1, Cyp2c39, Rxrg, Chchd2l2, Magt1, Zfp992, Ccdc162, Pnisr, Gm12481, Hes1, Bcar1, Slc17a4, Gm11410,
H1f2, Olfm2, Mbnl1, Trim34a, Slc39a11, Tmem140, Ncmap, 4933411K16Rik, Cd59b, Gstm6, G6pc1, H2-T27, Rcan2, Zfp414, Syt3, Trib3, Frat1, Hikeshi, Cyp2c38, Prrx1, Krabd3, Usp18, Rnf7, Gvin2, Nsun5,
Pim1, Cenpb, Cep41, Tmed9, Anks1, Cnbd2, Plekhb2, Uso1, Ufm1, Rdh9, Arfgap3, Dhrs3, Tfg, Aqp4, Pced1b, Edem2, Sars1, Dync1i2, Smim14, Obp2a, Dusp28, Gbp3, Tmed3, Gbp10, Oat,
Creld2, Pcgf1, Rsad2, Fn3krp, Asb18, BC029722, Plpp5, Rsl24d1, Gm5786, Irgm1, Gbp6, Atp6v0d1, Ssr2, BC024139, Ly96, Tmem143, Sugct, Cep85, Poll, Ifi27, Cep20, Eif4e, Vldlr, Apol9b, Erdr1x

Gene set: Liver Endov Knock-Out Wildtype GSE144779 1
Study: GSE144779
